Posaconazole_COLO 205
Homo sapiens, Harmonizome dataset Tahoe Therapeutics Tahoe 100M Perturbation Atlas

Posaconazole perturbation in COLO 205 cell line (Tahoe Therapeutics)

Set type: drug perturbation
Association: gene-drug perturbation associations by differential expression of gene following drug perturbation
Measurement: gene expression by RNA-seq

Increased expression (100):
SCD, SPTBN1, CYP3A5, SNTB1, MBNL2, STK39, PADI1, MACC1, BTBD9, CCNL1, MUC13, STK24, DNAJC15, YWHAZ, PRELID2, EZR, RUNX1, FNDC3B, SREBF2, ST14, ERRFI1, EPS8, SQSTM1, ANXA2, FNDC3A,
ZNF292, RBM39, EHF, SDCBP2, NEBL, MGAT5, SORBS1, MYO1E, USP54, LMO7, FNIP1, MBOAT2, MYH9, TRIM2, FEM1C, ERBIN, EFNB2, ZMYND8, RAD51B, NRIP1, PHF3, GPRC5A, TBL1XR1, H1-0, MYO5B,
PTPRJ, TNFRSF10B, SCARB1, PACSIN2, DSCAML1, MLPH, ADIPOR2, ITGA6, MAL2, ABHD2, CPEB4, NDRG1, FHIP1A, BCLAF1, ATP2C2, ATP11A, ARGLU1, TC2N, ARHGAP5, KIF16B, UBL3, CD46, GBE1, GRK3, SLC11A2,
FMN1, PCCA, ETNK1, STS, CMIP, SH3PXD2A, CTNND1, UTY, ANXA11, CREB3L2, FDPS, CACNA1D, ATXN1, PPARGC1A, RBCK1, HMGCS1, RAB6A, CEMIP2, HIVEP3, LRBA, ARHGAP32, ACSL3, PRKG1, SIPA1L2, ELF3

Decreased expression (100):
- TPT1 (tumor protein, translationally-controlled 1)
- GAPDH (glyceraldehyde-3-phosphate dehydrogenase)
- EPSTI1 (epithelial stromal interaction 1)
- PTMA (prothymosin alpha)
- HSPA5 (heat shock protein family A (Hsp70) member 5)
- HSP90B1 (heat shock protein 90 beta family member 1)
- LYZ (lysozyme)
- RIGI (RNA sensor RIG-I)
- RNF213 (ring finger protein 213)
- AHI1 (Abelson helper integration site 1)
- SP100 (SP100 nuclear body protein)
- HLA-B (major histocompatibility complex, class I, B)
- PARP14 (poly(ADP-ribose) polymerase family member 14)
- RPL35A (ribosomal protein L35a)
- STAT1 (signal transducer and activator of transcription 1)
- PABPC1 (poly(A) binding protein cytoplasmic 1)
- LCN2 (lipocalin 2)
- ACTG1 (actin gamma 1)
- PERP (p53 apoptosis effector related to PMP22)
- INTS6 (integrator complex subunit 6)
- RPS24 (ribosomal protein S24)
- RPS6 (ribosomal protein S6)
- RPL34 (ribosomal protein L34)
- MAP3K5 (mitogen-activated protein kinase kinase kinase 5)
- P4HB (prolyl 4-hydroxylase subunit beta)
- EPHB2 (EPH receptor B2)
- MAP7 (microtubule associated protein 7)
- ASH1L (ASH1 like histone lysine methyltransferase)
- MX1 (MX dynamin like GTPase 1)
- TM4SF1 (transmembrane 4 L six family member 1)
- CANX (calnexin)
- PMP22 (peripheral myelin protein 22)
- RPS8 (ribosomal protein S8)
- B2M (beta-2-microglobulin)
- HSP90AA1 (heat shock protein 90 alpha family class A member 1)
- CHST11 (carbohydrate sulfotransferase 11)
- EIF2AK2 (eukaryotic translation initiation factor 2 alpha kinase 2)
- PIBF1 (progesterone immunomodulatory binding factor 1)
- IFIH1 (interferon induced with helicase C domain 1)
- RPL9 (ribosomal protein L9)
- FTL (ferritin light chain)
- FRMD5 (FERM domain containing 5)
- PLSCR2 (phospholipid scramblase 2)
- RPL26 (ribosomal protein L26)
- DDX60L (DExD/H-box 60 like)
- MX2 (MX dynamin like GTPase 2)
- HLA-C (major histocompatibility complex, class I, C)
- RBM25 (RNA binding motif protein 25)
- XAF1 (XIAP associated factor 1)
- STAU1 (staufen double-stranded RNA binding protein 1)
- ZCCHC7 (zinc finger CCHC-type containing 7)
- RPL31 (ribosomal protein L31)
- RPL19 (ribosomal protein L19)
- POTEF (POTE ankyrin domain family member F)
- ANKHD1 (ankyrin repeat and KH domain containing 1)
- ZC3HAV1 (zinc finger CCCH-type containing, antiviral 1)
- RPS25 (ribosomal protein S25)
- RPL7L1 (ribosomal protein L7 like 1)
- HM13 (histocompatibility minor 13)
- RPLP0 (ribosomal protein lateral stalk subunit P0)
- HSPH1 (heat shock protein family H (Hsp110) member 1)
- GMDS (GDP-mannose 4,6-dehydratase)
- HCN1 (hyperpolarization activated cyclic nucleotide gated potassium channel 1)
- RPS21 (ribosomal protein S21)
- WSB1 (WD repeat and SOCS box containing 1)
- H3-3B (H3.3 histone B)
- RPL37 (ribosomal protein L37)
- RPS29 (ribosomal protein S29)
- DNAJA1 (DnaJ heat shock protein family (Hsp40) member A1)
- IGFBP3 (insulin like growth factor binding protein 3)
- MPHOSPH8 (M-phase phosphoprotein 8)
- RPL28 (ribosomal protein L28)
- UBC (ubiquitin C)
- IFIT3 (interferon induced protein with tetratricopeptide repeats 3)
- RPL38 (ribosomal protein L38)
- RPS16 (ribosomal protein S16)
- RAD21 (RAD21 cohesin complex component)
- EXT1 (exostosin glycosyltransferase 1)
- YWHAB (tyrosine 3-monooxygenase/tryptophan 5-monooxygenase activation protein beta)
- S100A9 (S100 calcium binding protein A9)
- POU2F2 (POU class 2 homeobox 2)
- RPL36A (ribosomal protein L36a)
- TMSB10 (thymosin beta 10)
- PKM (pyruvate kinase M1/2)
- RPS23 (ribosomal protein S23)
- GLG1 (golgi glycoprotein 1)
- PLA2G2A (phospholipase A2 group IIA)
- APOL6 (apolipoprotein L6)
- IER3 (immediate early response 3)
- SAMHD1 (SAM and HD domain containing deoxynucleoside triphosphate triphosphohydrolase 1)
- IFIT2 (interferon induced protein with tetratricopeptide repeats 2)
- VDAC1 (voltage dependent anion channel 1)
- THOC2 (THO complex subunit 2)
- ZNFX1 (zinc finger NFX1-type containing 1)
- TMEM87A (transmembrane protein 87A)
- RPS27A (ribosomal protein S27a)
- KPNB1 (karyopherin subunit beta 1)
- STAT3 (signal transducer and activator of transcription 3)
- VIM (vimentin)
- ADAR (adenosine deaminase RNA specific)
